# BA-44-WG29_10uM

Organism: Homo sapiens
Source: Harmonizome dataset NIBR DRUG-seq U2OS MoA Box Gene Expression Profiles
Set type: drug perturbation
Association: gene-drug perturbation associations by differential expression of gene following drug perturbation
Measurement: gene expression by RNA-seq

Dose=10uM, Oxprenolol, beta-Adrenoceptor Antagonists targeting ADRB1, ADRB2 (Novartis, 4631)

Increased expression (9):
DDTL, RPL18A, MYL6, RPLP2, ANO9, C19orf33, COX8A, MFAP2, SELENOM

Link: https://pubchem.ncbi.nlm.nih.gov/compound/4631
